# BRD-M86331534_BJM-ctd2-9_COV644_6.0_h_10.0_um

Organism: Homo sapiens
Source: Harmonizome dataset LINCS L1000 CMAP Signatures of Differentially Expressed Genes for Small Molecules
Set type: small molecule perturbation
Association: gene-small molecule associations by differential expression of gene following small molecule perturbation
Measurement: gene expression by L1000 assay

Increased expression (78):
ERBB4, NR4A2, IGFBP5, DACH1, JUN, ZBED2, ZFPM2, FZD10, PAPSS2, ATP2A3, NTRK2, SLC14A1, IL6, FABP1, XIST, RGS1, UGT2B17, NFATC3, RGS2, CPE, CXCL2, PCK1, MT1X, CXCL3, ZNF423,
S100P, CADM1, SRGN, GATA6, SULF1, NID1, FOSB, WARS1, PLCB4, PBX3, SGK1, SOX11, S100A10, INHBA, LYZ, MYBL1, ZFP36, EMP1, BTG2, NR4A1, PHLDA1, PTPRC, FST, FOS, IGHM,
G0S2, 1060P11.3, MXRA5, KLF4, HSPA1A, FBP1, CA4, PRKAR2B, PDGFC, LEF1, BMP2, ADA2, INSM1, DUSP1, CEACAM7, FOXF2, PLAT, PDCD4, STC1, DLX2, IER3, GADD45B, NFKBIA, JCHAIN, ATF3,
EFEMP1, NR4A3, CLCA4

Decreased expression (78):
AHNAK2, AKR1C3, ALDH1A1, ANPEP, AP2M1, ARPC1B, ATP6V1D, CAPNS1, CASP2, CCNF, CD59, CLU, CRIP1, DDX3Y, DKK1, EBP, EIF1AY, ERBB2, EXOC7, FOXJ3, GET1, GFUS, GLB1, HSD17B11, HSPA8,
ICA1, IGFBP4, IMPA2, IMPDH2, ITM2A, JPT1, KANK2, KLHL21, LAMC1, LASP1, LIG1, LTBP3, LYN, MAGED1, METRN, MICALL1, MXRA7, NCOA4, NME4, NPC2, NPTXR, NPY, NUP85, OAS1, PAFAH1B3,
PAK6, PFKP, PRKCB, PROM1, RARRES1, SELENOW, SEPTIN9, SET, SLC16A3, SLIRP, SPATS2L, SPINK2, SPTAN1, SRSF6, STEAP1, TARBP1, TFPI, TGFBR2, TMED3, TMEM47, TRIM28, TRIOBP, TRIP6, TSPAN8, TSPYL5,
TUBB, UCHL1, XPNPEP1
